Gene list: CRCGN016_MCF10A.TP53.M_24H:L24
Species: Homo sapiens
Database: Harmonizome dataset Carcinogenome Chemical Perturbation Carcinogenicity Signatures
Description: hydroxyprogesterone caproate 11.09 um perturbation at 24 h in MCF10A.TP53.M (Carcinogenome)
Set type: small molecule perturbation
Association: gene-small molecule perturbation associations by differential expression of gene following small molecule perturbation
Measurement: gene expression by L1000 assay

Increased expression (68):
IL1B FHL2 POLD4 ST6GALNAC2 SERPINE1 STX1A DUSP4 NUCB2 EDEM1 BMP4 IER3 AGR2 ALAS1 NRIP1 IL1A MSRA PKIG EPN2 METRN LRP10 PCK2 GNA15 G0S2 PLEK2 CSF3
SYNGAP1 LIF FOSL1 EGR1 DNAJB2 DUSP6 VEGFC COPB1 IL4R HMGA2 ZMIZ1 SPRY4 PYGL HBEGF CXCL1 PRSS3 RAB31 FAM114A1 CDPF1 GFPT1 EFEMP2 PADI3 CDCP1 SLC2A10 CCNA1
EREG CALU NT5E DCBLD2 ACBD3 PLAT CD70 INPP4B SLC67A1 MMP14 CUL7 EPHB2 COL9A3 LTN1 PAQR4 IL24 GLRX GOLGA3

Decreased expression (96):
PCCB, TSC22D3, ADRB2, GRWD1, CIAPIN1, FIS1, CD320, PRR15L, DNAJB1, MSMO1, HMGCR, HEATR1, HMG20B, TM9SF3, RGS2, POP7, NSDHL, RPUSD2, HSPA1A, CDK4, NFIL3, MRPL11, RPP40, TIMM10B, COPS6,
TWNK, TIMM8A, RBM48, UROS, PALS2, PRKAG2, GADD45B, MYNN, BAG1, INSIG1, COMMD9, ADI1, BET1, ZNF322, NOC3L, HMGCS1, CSTF1, PSMG1, ZNF35, GINS3, POLE2, GCDH, WDCP, CGRRF1, HSPA1B,
EDN1, SV2C, MKLN1, NAT10, DCAF17, C2CD5, LSM5, TRAPPC2L, ESRP2, CDC37L1, TAF5, DNAJC15, ABHD4, CDC45, NDUFB7, SCGB1D1, LIFR, CRIPT, MRPS18A, CPEB3, ITGAE, SMNDC1, BIRC5, INTS5, MCM3,
CINP, PRODH, PARPBP, BABAM1, MEPCE, NR1H3, NFKBIA, ASTN2, RBM34, METTL18, CLN3, ATXN7L1, CLCN5, SH3D19, TMEM100, WDR3, ZNHIT1, TMEM126B, MRPL46, MRPL34, TXNL4B
